Set: MGS1098 Murine C2C12 myoblast Tbx15 overexpression v WT GSE70489
Species: Mus musculus
Database: Enrichr library SysMyo Muscle Gene Sets
Study: GSE70489
Set type: genes differentially expressed in disease samples or models against controls
Resource: http://sys-myo.rhcloud.com/

Down-regulated or lower (206):
Neurl1b, Hmox1, Rida, Pdcd4, Fbxo32, Snn, Btd, Commd4, Malat1, Cela1, Cd14, Mfsd1, Pdgfra, Antkmt, Lpin1, Abca7, Gstm5, Cyp51, Bckdha, Sord, Fmo1, Ctps2, Limd2, Wdr81, Adss1,
Trim41, Cdca3, Glmp, Mtmr11, Ebag9, Ddt, Reck, Lgals8, Cbr1, Kcnh2, Abhd4, Tbl1xr1, Slc40a1, Mt2, Ehd3, Hcfc1r1, Tceal1, Ttyh2, Crebrf, Pik3r3, Lxn, Ptgr1, Kazald1, Arsa, Sdhaf4,
Tmem218, Hacl2, Slc38a6, Gpt2, Dcaf11, Ctdsp2, Fibp, Myl12b, Smyd4, Foxred2, H2az2, Msmo1, Kifbp, Cirbp, Plpp1, Bdkrb1, Flcn, Arhgap18, Galk2, Tpp1, Plcd1, Slc48a1, Ca8, Abcd4, Mblac2,
Tstd3, Mgst2, Ccnb2, Mmp11, Hadh, Prrx2, Stk24, Ldhb, Nipsnap1, Amdhd2, Pts, Dhrs3, Cfap68, Selenom, Grn, Twf2, Ltc4s, Entrep3, Fzd1, Vsir, Hmgcr, Tlr4, Foxq1, Mtmr14, Sphk1,
Ift46, Mgat4b, Cep19, Atraid, Ripk3, Slc22a23, Rabep2, Sesn1, Prr13, Lss, Serhl, Bkgd, Ly96, Skap2, Echs1, Stx4a, Cpt2, Pip4p1, Yipf2, Il18, Cdk19, Tatdn3, Ypel5, Dcxr, Aacs,
Phyh, Acat2, Cmbl, Armcx1, Gadd45a, Dhx40, Duoxa1, Wdr6, Mt1, Serpinb9, Appl2, Cebpzos, BC022687, Snrnp25, Vps35, BC023829, Wbp1, Rfx5, Pttg1, Urod, Tmem141, Mpv17, Ncf4, Hsd17b11, Mgst1,
Use1, Nherf1, Rspo1, Aopep, Rab13, Mxd4, Tcp11l2, Cdkn3, AIM1, Pgap4, Srpx2, Stard4, Atp6v1d, Sesn3, Spg21, Arl2bp, Rab9, Nrp2, Fdft1, Neat1, Slc66a3, Ccdc90b, Ca2, Gtf3c3, Ropn1l,
Fah, Vegfd, Nsdhl, Eeig2, Haghl, Kcnmb4, Fgf7, P2rx6, Tubb2a, Neu1, Ca13, Rnf145, Ech1, Tle6, Msrb1, Plekhg4, Plin3, Csf2rb, Rrad, Hmgcs1, Washc5, Zfand6, Dnajc12, Chd3, Rnh1,
Nicn1, Hagh, Aqp5, Sulf2, Dnase1l1, Pmvk
